# LILRB4

Organism: Homo sapiens
Source: Harmonizome dataset LINCS L1000 CMAP CRISPR Knockout Consensus Signatures
Set type: gene perturbation
Association: gene-gene associations by differential expression of gene A following perturbation of gene B
Measurement: gene expression by L1000 assay

leukocyte immunoglobulin-like receptor, subfamily B (with TM and ITIM domains), member 4. This gene is a member of the leukocyte immunoglobulin-like receptor (LIR) family, which is found in a gene cluster at chromosomal region 19q13.4. The encoded protein belongs to the subfamily B class of LIR receptors which contain two or four extracellular immunoglobulin domains, a transmembrane domain, and two to four cytoplasmic immunoreceptor tyrosine-based inhibitory motifs (ITIMs). The receptor is expressed on immune cells where it binds to MHC class I molecules on antigen-presenting cells and transduces a negative signal that inhibits stimulation of an immune response. The receptor can also function in antigen capture and presentation. It is thought to control inflammatory responses and cytotoxicity to help focus the immune response and limit autoreactivity. Multiple transcript variants encoding different isoforms have been found for this gene. [provided by RefSeq, Jul 2008] (NCBI Entrez Gene Database, 11006)

Increased expression (250):
COG7, IFI27, COL4A5, TNFSF10, IFI44L, NFATC3, RNF167, TFPI2, ISG15, XIC, IRS2, ALOX5AP, ACTA1, MBD1, DNAJC12, PTK2, PRUNE2, TNNC1, TCIM, NPEPL1, LAMP3, MYBPC1, NPIPB3, MX1, CEACAM6,
ANXA3, TGM2, TRIP6, SOBP, COPS7A, CXCL1, KLHL41, CD40, BCHE, PRPF4, TNFRSF10B, CNTN1, LPP, TNNC2, MEOX2, TTN, GUSBP3, SPRED2, MSX1, NFAT5, GPM6B, CKM, CXCL5, COL4A6, ATP2A2,
TIMM22, GABARAPL1, CHD9, SERPINB2, CYP26B1, MLF2, FIS1, SLC7A5, LDB3, CAV1, CAV2, NKG7, TENT5A, CRYAB, PEG10, TPM4, MTUS1, LPCAT1, SLN, GALNT14, SMPX, DPT, UBR4, LGALS3BP, RPL10,
IARS1, ASNS, DST, SIX1, GPRC5A, SCGB1A1, NEFH, HSPB8, GPC4, KCTD12, MT1E, PCSK1, MMP7, CYP1A1, DES, CREB3L2, TGFBI, PPP2R2A, RET, PLEKHA5, TMEM100, APOD, MYL2, PNMA2, TPM2,
CRABP2, TNNT1, MYOT, HMOX1, KAZN, MYL1, GFRA1, RBPJ, IFIT1, SLC39A6, SELE, REEP1, SYT17, SYNM, COL9A2, IFI16, AKAP12, LGALS1, C1QA, KLHDC10, ARID1A, PSAT1, USP18, AMZ2, ABCA1,
NOVA1, SNX24, IGF2BP3, IFI6, NEBL, LIMA1, HMBOX1, SLC2A10, RAB5B, STAT6, ZBED2, OAS2, WASL, NAT1, TULP3, PROM1, RGCC, FLRT3, PPP1R9A, SCNN1A, FRY, ITIH5, CUX1, CYP24A1, PTHLH,
TBL1X, THBD, AQP1, CCND3, PILRB, EGFL6, CXCL6, WFDC2, ADAR, ARMCX2, MPPED2, RHOBTB3, PDAP1, RAPGEF2, RYR1, CSAD, IL32, SLC2A5, ASTN2, ASCL1, CSRP3, PON3, AKAP9, PBX1, CNPY4,
NKX2-2, ATP1A2, ZNHIT6, GP1BB, RND3, AKR1B1, MKNK2, SETBP1, KIF5C, XPO7, TPBG, TLE4, PLK2, KLK11, JAK1, AHCYL2, DCHS1, B4GALT5, BMP2, SOD2, PROCR, SAMD4A, TCN1, SLPI, FERMT2,
ABCG1, MYH2, RBMS1, RUFY2, QKI, AMPD3, TARBP1, ZFP36L1, SNHG14, SETD5, ATF4, TPM3, PAPSS2, MYOZ2, FHL1, SYT1, MB, SIX2, CNPY2, STATH, BCAS1, BMP4, FYCO1, CLSTN3, ERBB4,
TGFB2, PRAME, SYBU, PAN2, TNNI2, NIBAN1, ADGRL2, DENND3, PSMD5, ADGRG2, FBN2, GATAD1, CS, HSPA5, TNFRSF1A, AMOTL2, RELB, FLNA, PPP2R3A, AOPEP, CACNA2D2, IRF9, SGPL1, WIF1, COPA

Decreased expression (250):
DSP FGFR3 AEBP1 UGT2B28 SFRP4 ANPEP CD52 CIAO3 THBS2 LRRC15 LGALS4 BGN RPA3 TFRC COL10A1 AKR7A3 LOXL1 CDH1 TMEM158 LEF1 ALDOA SERPINE2 ZBTB18 NUSAP1 MARCKSL1
HEPH HSD17B2 COMP SEPTIN11 SELENOP MDFIC S100A8 TMT1A TOB1 TM4SF4 SMYD2 GLOD4 AKR7A2 ASPN SSBP2 F2RL1 HS2ST1 NT5E GREM1 POU2AF1 PLXNC1 IL7R ATP6V1D CCL21 IKBKE
ISYNA1 ELN OLFM4 LTF TSPAN4 ZNF217 CD200 CHI3L1 NUDT11 DACT1 TTR MMD CXADR SDC2 NEK2 MMP9 CEL TMEM70 CDH3 AREG HLA-DPA1 NID2 FST CRIP2 CTNNB1
FDX1 ANXA4 ADM GSTM3 DPYSL3 KRT8 PSMB3 PEX2 HMGCS2 EVI2A CAPZA2 POSTN ZDHHC13 PITX3 UGT2B15 LYZ TST VCAM1 SERINC5 EPHB6 APOH S100A9 TMEM126B ANTKMT ALB
THY1 PDGFRA CHST2 CTSZ COL6A2 PLEKHF2 CAMP KRT15 DCK AGT DCXR GSTO1 SPINK1 SEC23A PSMC3 CXCL12 S100A7 AKAP7 TMSB15A CHPT1 MPC2 NDUFB6 THBS1 AMDHD2 MAN2C1
DUSP2 CALB2 ECI1 CYP27B1 SELENBP1 ALG5 PFKL VTCN1 AHSG ATP6V1H STAP2 EAPP CHMP6 SNAI2 SKAP2 MMP19 SLC37A4 APOB IL7 VPREB3 GPAA1 FABP1 GCH1 PRRX1 CD48
AFP KLF2 CRLF1 SOX9 TMEM38B BHLHE41 CYTIP FZD6 THYN1 LXN AK4 CKS2 FAM162A CNN2 CLEC7A CRYL1 ADH5 ADD3 KRT19 ARL6IP1 RBM3 HPRT1 HACD2 HSD17B8 MAT2B
IDH2 MFGE8 STAT3 ST14 DHCR24 SLC46A3 NFATC1 TCTN2 ADRA2A AMBP ACSL5 ADAMTS2 GBE1 CFI HOXC6 MTCH2 GLUD1 PSMD4 PCK1 COL6A3 FTH1 DGKZ GMFG TBP ITIH2
NHERF1 RPS5 AZF1 HMGB2 MXRA8 EVL CALD1 H1-2 MMP11 WTAP THAP12 ATP5MG TYMS PBLD CR2 HEBP2 INSIG1 DDAH1 HBZ ARHGEF40 MCOLN1 XYLT1 EPCAM IMPA2 CYP1B1
DHCR7 ADIRF MAD2L1 PRKD3 INHBA RAMP1 LOX H2AX PRMT2 SFRP1 ASH2L HNRNPL PAQR4 MAP7 STT3A ABHD3 P2RX5 PHLDA2 CLTB COL14A1 CRISP3 TPRKB PCOLCE PTTG1 ELF3

Link: https://ncbi.nlm.nih.gov/gene/11006
